Organism: Homo sapiens
Source: Enrichr library LINCS L1000 Chem Pert
Set type: genes differentially expressed after treatment with a drug or compound
Resource: https://clue.io/

Up-regulated or higher (54):
- ALDOC (aldolase, fructose-bisphosphate C)
- AMIGO2 (adhesion molecule with Ig like domain 2)
- ANKRD27 (ankyrin repeat domain 27)
- ARHGAP29 (Rho GTPase activating protein 29)
- BEX1 (brain expressed X-linked 1)
- BNIP3L (BCL2 interacting protein 3 like)
- CCDC92 (coiled-coil domain containing 92)
- CIRBP (cold inducible RNA binding protein)
- COL4A5 (collagen type IV alpha 5 chain)
- CPS1 (carbamoyl-phosphate synthase 1)
- DSP (desmoplakin)
- ENAH (ENAH actin regulator)
- FN1 (fibronectin 1)
- FUCA1 (alpha-L-fucosidase 1)
- G3BP1 (G3BP stress granule assembly factor 1)
- GATA3 (GATA binding protein 3)
- GATM (glycine amidinotransferase)
- GSTM3 (glutathione S-transferase mu 3)
- H2AC6 (H2A clustered histone 6)
- H2BC21 (H2B clustered histone 21)
- HNMT (histamine N-methyltransferase)
- IFI27 (interferon alpha inducible protein 27)
- IGFBP1 (insulin like growth factor binding protein 1)
- IGFBP5 (insulin like growth factor binding protein 5)
- IL6ST (interleukin 6 cytokine family signal transducer)
- JAG1 (jagged canonical Notch ligand 1)
- KIF5C (kinesin family member 5C)
- LIMCH1 (LIM and calponin homology domains 1)
- LYZ (lysozyme)
- MARCKSL1 (MARCKS like 1)
- MYO6 (myosin VI)
- NCAM1 (neural cell adhesion molecule 1)
- NEBL (nebulette)
- NEFH (neurofilament heavy chain)
- NR2F2 (nuclear receptor subfamily 2 group F member 2)
- NRP1 (neuropilin 1)
- PCDH9 (protocadherin 9)
- PEG3 (paternally expressed 3)
- PHACTR2 (phosphatase and actin regulator 2)
- PHYH (phytanoyl-CoA 2-hydroxylase)
- PIK3R3 (phosphoinositide-3-kinase regulatory subunit 3)
- PPP3CA (protein phosphatase 3 catalytic subunit alpha)
- PSD3 (pleckstrin and Sec7 domain containing 3)
- PURA (purine rich element binding protein A)
- RIN2 (Ras and Rab interactor 2)
- SDC2 (syndecan 2)
- SELENOP (selenoprotein P)
- SERPINI1 (serpin family I member 1)
- ST3GAL5 (ST3 beta-galactoside alpha-2,3-sialyltransferase 5)
- STAR (steroidogenic acute regulatory protein)
- TBC1D9 (TBC1 domain family member 9)
- TLE4 (TLE family member 4, transcriptional corepressor)
- VCL (vinculin)
- VIM (vimentin)

Down-regulated or lower (83):
- ADH1B (alcohol dehydrogenase 1B (class I), beta polypeptide)
- AEBP1 (AE binding protein 1)
- APOD (apolipoprotein D)
- ARHGEF6 (Rac/Cdc42 guanine nucleotide exchange factor 6)
- BTG3 (BTG anti-proliferation factor 3)
- CD58 (CD58 molecule)
- CEACAM5 (CEA cell adhesion molecule 5)
- CEACAM6 (CEA cell adhesion molecule 6)
- CHI3L1 (chitinase 3 like 1)
- CHIC2 (cysteine rich hydrophobic domain 2)
- CHRDL1 (chordin like 1)
- COL1A1 (collagen type I alpha 1 chain)
- CRISP3 (cysteine rich secretory protein 3)
- CRYBG1 (crystallin beta-gamma domain containing 1)
- CXCL1 (C-X-C motif chemokine ligand 1)
- CXCL14 (C-X-C motif chemokine ligand 14)
- CXCL2 (C-X-C motif chemokine ligand 2)
- CXCL8 (C-X-C motif chemokine ligand 8)
- DCN (decorin)
- DNAJB6 (DnaJ heat shock protein family (Hsp40) member B6)
- ELF3 (E74 like ETS transcription factor 3)
- EPCAM (epithelial cell adhesion molecule)
- ESRP1 (epithelial splicing regulatory protein 1)
- FABP5 (fatty acid binding protein 5)
- FAS (Fas cell surface death receptor)
- FBLN1 (fibulin 1)
- FHL2 (four and a half LIM domains 2)
- GALNT12 (polypeptide N-acetylgalactosaminyltransferase 12)
- ICAM3 (intercellular adhesion molecule 3)
- IER3 (immediate early response 3)
- IFI16 (interferon gamma inducible protein 16)
- IFRD2 (interferon related developmental regulator 2)
- IGHM (immunoglobulin heavy constant mu)
- INAVA (innate immunity activator)
- INPP4B (inositol polyphosphate-4-phosphatase type II B)
- IRS2 (insulin receptor substrate 2)
- KIF14 (kinesin family member 14)
- LOX (lysyl oxidase)
- LRRFIP1 (LRR binding FLII interacting protein 1)
- MAFF (MAF bZIP transcription factor F)
- MAGEA3 (MAGE family member A3)
- MAGEA6 (MAGE family member A6)
- MFAP4 (microfibril associated protein 4)
- MSLN (mesothelin)
- MUC1 (mucin 1, cell surface associated)
- MUC4 (mucin 4, cell surface associated)
- MXRA5 (matrix remodeling associated 5)
- MYB (MYB proto-oncogene, transcription factor)
- NAMPT (nicotinamide phosphoribosyltransferase)
- NMU (neuromedin U)
- NTS (neurotensin)
- NUSAP1 (nucleolar and spindle associated protein 1)
- PAICS (phosphoribosylaminoimidazole carboxylase and phosphoribosylaminoimidazolesuccinocarboxamide synthase)
- PCOLCE (procollagen C-endopeptidase enhancer)
- PI3 (peptidase inhibitor 3)
- PLBD1 (phospholipase B domain containing 1)
- PLS1 (plastin 1)
- PLTP (phospholipid transfer protein)
- POLE2 (DNA polymerase epsilon 2, accessory subunit)
- PRSS23 (serine protease 23)
- PTX3 (pentraxin 3)
- RAB11FIP1 (RAB11 family interacting protein 1)
- RCAN1 (regulator of calcineurin 1)
- RFC2 (replication factor C subunit 2)
- SERPINA1 (serpin family A member 1)
- SLC1A3 (solute carrier family 1 member 3)
- SLC1A4 (solute carrier family 1 member 4)
- SLC25A14 (solute carrier family 25 member 14)
- SLC27A2 (solute carrier family 27 member 2)
- SLCO4A1 (solute carrier organic anion transporter family member 4A1)
- SPDEF (SAM pointed domain containing ETS transcription factor)
- SPON1 (spondin 1)
- SPR (sepiapterin reductase)
- SPRY1 (sprouty RTK signaling antagonist 1)
- ST14 (ST14 transmembrane serine protease matriptase)
- STRA13
- TGFB3 (transforming growth factor beta 3)
- TNFAIP6 (TNF alpha induced protein 6)
- TOP2A (DNA topoisomerase II alpha)
- TPBG (trophoblast glycoprotein)
- TRIB2 (tribbles pseudokinase 2)
- UBE2C (ubiquitin conjugating enzyme E2 C)
- VCAN (versican)

Gene set: LJP008 MCF7 24H-I-BET151-0.37
